Organism: Homo sapiens
Source: Harmonizome dataset Carcinogenome Chemical Perturbation Carcinogenicity Signatures
Set type: small molecule perturbation
Association: gene-small molecule perturbation associations by differential expression of gene following small molecule perturbation
Measurement: gene expression by L1000 assay

Increased expression (22):
ABCC5, MAMLD1, UBQLN2, VGLL4, LCN2, GPATCH8, EVL, FCHO1, DYNLT3, VAV3, CDPF1, MLLT11, INPP4B, NSDHL, P4HTM, PLS1, TIAM1, TBP, EZH2, MYLK, MELK, PFKL

Decreased expression (24):
PCNA CCNB1 TUBB6 LDHD SLC7A5 HSD17B11 TARBP1 OXA1L MAPK13 WASHC4 ABL1 CCNB2 FABP5 NGRN LAP3 IARS2 LRRC41 MACF1 ITGB1BP1 VDAC1 USP6NL LOC124907782 SSBP2 ZW10

Gene list: CRCGN012_HEPG2_24H:J15
DMSO perturbation at 24 h in HEPG2 (Carcinogenome)
